Organism: Homo sapiens
Source: Harmonizome dataset LINCS L1000 CMAP CRISPR Knockout Consensus Signatures
Set type: gene perturbation
Association: gene-gene associations by differential expression of gene A following perturbation of gene B
Measurement: gene expression by L1000 assay

Increased expression (249):
WDR7, CSRP3, S100A2, SRC, CHAC1, COL4A5, KRT17, RXRA, ENC1, FBN2, HERPUD1, SLC1A3, PLD3, CXCL9, PKM, ABCC3, HS2ST1, TLK2, CTSZ, CHI3L1, SOX9, TXLNA, AHCYL1, TPSAB1, IMPA2,
RNPS1, ABCB6, SUB1, ACTC1, RERE, AMIGO2, AKAP8, PAFAH1B1, AGAP1, ELP1, KDM5D, GSAP, EFHD2, DNMT1, SETBP1, GNA11, MEIS2, ANP32E, MKNK1, ARID1A, SERPINB3, CAMK1, CD84, ADORA2B, COL4A6,
CTSH, RAPSN, PTN, G6PD, PLAGL2, CD14, SLC7A11, FCER1A, MTA1, PHACTR2, LGALS2, KRT16, ADARB1, KRT23, ASNS, HMG20B, ATP9B, SNRNP70, LRBA, PRKCB, NARS1, CKAP4, CA2, MED22, SFN,
IPO5, CHKB, RPS4Y1, SMARCD3, KRT14, DMPK, DDAH1, EXOC7, NSMF, PBX1, ITGB2, KDELR1, FBLN1, LSS, GATM, AKR1C3, PSMD3, RPL10, AKR1B1, SLIT2, ZZEF1, MTRR, SLC47A1, SLC16A1, SERPINB4,
RANBP1, PRKDC, ALDH3A2, PEG10, NNT, SMAD7, PRPF8, CIT, EFR3A, DUSP2, PDLIM7, CNTN1, LRP12, KYAT3, FAM193B, DYNC1LI2, NR2F1, DPYD, PMM2, SLC23A2, A2M, SLC38A6, DLGAP4, TCERG1, ARFGAP3,
CHD9, EIF1AY, NUDT11, ANKRD27, PSRC1, NCOA3, DGCR8, LMAN1, DGKZ, AKR1B10, FLNA, BNIP3, CPSF1, DGS2, PTBP1, CPA3, DIRAS3, ANKRD10, TP63, RCAN2, ZNF532, THAP12, NBPF10, CA11, PMF1,
LMNB2, TBL1X, LAMB3, SLC39A6, LUC7L3, GCLM, GABRE, CRABP2, SLC4A2, SLC7A1, SHMT2, LGALS8, FXYD6, PITX1, CEBPA, ATP13A3, CCND1, SERPINF1, DMXL2, CCR1, NPR3, CEACAM1, LIF, EZH2, PLCXD1,
SLC2A4RG, ACTN1, PAXIP1, IPO9, FTL, PLPP3, KCTD14, PTPN4, CITED1, AGRN, CERK, RPRD2, EML3, DLG1, SCD, CREB3L2, SERPINB5, ARMC8, DAZAP1, GRAMD4, TNFAIP2, HAS2, RNPEP, TLN1, RTN3,
SOCS6, CTBP1, PFN2, P3H2, LRRC40, ATP8B4, TCEA2, LRP8, AKR1C2, PCLAF, CREB1, BTBD2, FHOD3, NAGA, ADCY7, KLK11, KRT15, SETDB1, FOXK2, TRIM44, EIF4G1, EIF4G3, TPI1, GCLC, DDX3Y,
EMP3, FZD2, MMP2, PAPSS1, C1QB, ADCY2, NT5DC2, UBR4, SLC25A24, RHOBTB3, NUP205, B4GALT5, HDAC4, PRKACA, TOR4A, ADGRL2, BRD4, EPHA4, IDH1, FASTKD3, PLXNA1, SPEN, PIGN, NISCH

Decreased expression (249):
IFI27, ADIRF, ISG20, TCIM, CXCL12, TSPAN13, NRN1, EIF5A, NPY1R, ADD3, NEBL, TFPI2, MAL, FGF13, HSPA1A, BIRC3, ECM1, MT2A, MT1G, ALCAM, SLC1A1, MMP1, MT1X, MT1F, ADGRG6,
DAXX, RETREG1, CFI, EMP2, EPCAM, CDKN1A, S100P, SYBU, GUCY1A1, MT1H, UGT2B28, ATF3, THBS2, IFI6, MX1, DNTT, CSRP2, GPRC5A, ADH1B, NUDT9, ID3, IGFBP2, F2RL1, MT1HL1, SELL,
SEMA5A, RAPGEF5, NNMT, GPR137B, TCTA, TAC1, CSGALNACT1, FAM171A1, SPOCK1, HBB, GPM6B, MMP3, ISG15, GPNMB, KCNJ16, EIF2S3, LAMP3, SP110, PAPSS2, IFI16, EHHADH, TFPI, SNHG32, CRELD2, DIO1,
TPD52, ID1, AQP1, HSPB1, ADAMTS1, IFIT1, SLC39A8, TUBB2B, PLS3, LAMB1, IL1R1, THBD, CEACAM6, CLIC5, SWAP70, PSAP, RPS27L, INHBA, BLNK, SRPX, XIC, ICAM2, JPT2, IFITM1, FABP1,
BGN, RGS1, PIK3IP1, HEY1, MRPL18, MAGEA3, HTATIP2, LRRFIP1, ACKR3, HSPH1, HSPA2, LXN, TCF7, TSPAN8, RAB29, PSMB9, RRAGD, MGMT, SAT1, DNAJC12, CAST, MT1E, XPNPEP1, MT1M, AKAP12,
RFTN1, LMCD1, MMD, EEF1A2, RPP40, LRP4, SPARC, FAR2, HSBP1, GARRE1, ARPC1B, SERPINA5, MSLN, ABCA8, HEXB, H2AC6, AREG, LEFTY1, DNAJA3, VAMP8, PON2, IFIT3, GLDC, ARHGAP29, FIS1,
PIGP, IRF7, EFHD1, HILPDA, AEBP1, RSAD2, SLC12A2, CYP4B1, FOS, PDK4, ELF1, NT5E, CRYAB, ERAP2, FXYD3, SERPINA1, PHLDA1, CEMIP, CXADR, ADAT1, IL13RA2, DDB2, BFAR, AHR, STON1,
ALDH5A1, SPRED2, ENPP4, CR2, CEACAM5, BPHL, RAP1B, TMEM50B, UBQLN2, GRB7, GSTZ1, FKBP5, CXCL2, PSMB8, ATRAID, NUDT4, IL6ST, SEMA6A, TMEM140, MRPS16, QPCT, KLF6, COBL, PF4, STOM,
FXR1, MYO1B, MRPS18B, ERP44, IL2RG, UBFD1, KRT18, MFAP3L, GPA33, PQBP1, ERVMER34-1, WBP1L, PLIN2, CCN2, CDH1, GAS7, PLP1, TPPP3, CRABP1, UGP2, BMP7, LIMS1, SCUBE2, MAP1LC3B, KRCC1,
RAB13, STIMATE, RNF144A, FHL1, SYT1, PLLP, CLDN7, RCAN1, RNF128, SIRT5, GNG11, LUM, OPHN1, ITM2C, C11orf71, NDUFAF3, YPEL5, MME, HSPA8, IFIH1, TBC1D4, FCN3, CREM, PELI1

Gene list: ATP1A3
ATPase, Na+/K+ transporting, alpha 3 polypeptide. The protein encoded by this gene belongs to the family of P-type cation transport ATPases, and to the subfamily of Na+/K+ -ATPases. Na+/K+ -ATPase is an integral membrane protein responsible for establishing and maintaining the electrochemical gradients of Na and K ions across the plasma membrane. These gradients are essential for osmoregulation, for sodium-coupled transport of a variety of organic and inorganic molecules, and for electrical excitability of nerve and muscle. This enzyme is composed of two subunits, a large catalytic subunit (alpha) and a smaller glycoprotein subunit (beta). The catalytic subunit of Na+/K+ -ATPase is encoded by multiple genes. This gene encodes an alpha 3 subunit. Alternatively spliced transcript variants encoding different isoforms have been found for this gene. [provided by RefSeq, Jan 2012] (NCBI Entrez Gene Database, 478)
Link: https://ncbi.nlm.nih.gov/gene/478
